# esculetin-6499

Organism: Homo sapiens
Source: Harmonizome dataset CMAP Signatures of Differentially Expressed Genes for Small Molecules
Set type: small molecule perturbation
Association: gene-small molecule associations by differential expression of gene following small molecule perturbation
Measurement: gene expression by microarray

Increased expression (100):
ALK, ALS2CL, AP1S1, APOC4, ASPN, BCKDHB, C2, CAMSAP1, CAPN9, CASP4, COL4A1, CPS1, CXCR4, DCT, DCTN2, DGCR8, DNAJB4, DTNA, EGR3, EHBP1L1, ELSPBP1, FAM182A, FARP1, GLUL, GPER1,
GPR15, GRB10, HCAR3, HIRA, HOMER3, HOXC4, ICAM1, IKZF1, INCENP, INPP4A, ITGB7, ITIH2, ITPR1, KATNB1, KCNJ5, KCNN1, KMT5A, KRIT1, KRT83, LINC00260, LINC02249, LMF2, LOX, LRRC37A3, MALL,
MAN1A2, MBD1, MSI1, MST1, MTA1, MTRF1L, NOX1, NPHS2, PARM1, PCSK2, PIK3C3, PLSCR4, PMS2P2, POU2F3, PPP1R14D, PPP1R15A, PPP3R1, PPP5C, PSG11, PTGDR2, PTPN11, RAP1GAP, RBM19, RGS3, RPL23AP32,
SCNN1B, SEMA6A, SIK3, SLC14A2, SLC17A5, SLC20A2, SLC24A3, SLC25A30, SLC6A8, SLC7A1, SMG1, SNRPN, SRC, STOML1, STX1A, TACC1, TLR4, TM4SF1, TPMT, TRIL, UPF3A, USP46, VPS33A, ZNF510, ZNF75D

Decreased expression (97):
- ABLIM3 (actin binding LIM protein family member 3)
- ACAD10 (acyl-CoA dehydrogenase family member 10)
- ARHGAP45 (Rho GTPase activating protein 45)
- ASPSCR1 (ASPSCR1 tether for SLC2A4, UBX domain containing)
- C8ORF60
- C9orf40 (chromosome 9 open reading frame 40)
- CAMKMT (calmodulin-lysine N-methyltransferase)
- CAPN1 (calpain 1)
- CAPN15 (calpain 15)
- CD82 (CD82 molecule)
- CDH10 (cadherin 10)
- CEP85 (centrosomal protein 85)
- CHST8 (carbohydrate sulfotransferase 8)
- CIRSR (corepressor of RBPJ and splicing regulator)
- CLCN5 (Cl-/H+ antiporter 5)
- CNN2 (calponin 2)
- CPPED1 (calcineurin like phosphoesterase domain containing 1)
- DCAF13 (DDB1 and CUL4 associated factor 13)
- DNAL4 (dynein axonemal light chain 4)
- DRC8 (dynein regulatory complex subunit 8)
- FGL1 (fibrinogen like 1)
- GATA4 (GATA binding protein 4)
- GCHFR (GTP cyclohydrolase I feedback regulator)
- GNA13 (G protein subunit alpha 13)
- GNG4 (G protein subunit gamma 4)
- GNL1 (G protein nucleolar 1)
- GTF2A1 (general transcription factor IIA subunit 1)
- GUCY1B2 (guanylate cyclase 1 soluble subunit beta 2 (pseudogene))
- HAMP (hepcidin antimicrobial peptide)
- HOXA4 (homeobox A4)
- HOXC10 (homeobox C10)
- HYI (hydroxypyruvate isomerase (putative))
- INPP5J (inositol polyphosphate-5-phosphatase J)
- IRF6 (interferon regulatory factor 6)
- ITGA3 (integrin subunit alpha 3)
- JUNB (JunB proto-oncogene, AP-1 transcription factor subunit)
- KCNN4 (potassium calcium-activated channel subfamily N member 4)
- KCNS1 (potassium voltage-gated channel modifier subfamily S member 1)
- KDM8 (lysine demethylase 8 (putative))
- KLF11 (KLF transcription factor 11)
- KLHL36 (kelch like family member 36)
- KPNA4 (karyopherin subunit alpha 4)
- LENEP (lens epithelial protein)
- LIME1 (Lck interacting transmembrane adaptor 1)
- LLPH (LLP homolog, long-term synaptic facilitation factor)
- LMCD1 (LIM and cysteine rich domains 1)
- LOC100287590
- LOXL3 (lysyl oxidase like 3)
- LRP2 (LDL receptor related protein 2)
- LRP6 (LDL receptor related protein 6)
- LRRC20 (leucine rich repeat containing 20)
- MBTPS2 (membrane bound transcription factor peptidase, site 2)
- MED15 (mediator complex subunit 15)
- MICALL2 (MICAL like 2)
- MT1H (metallothionein 1H)
- MT1HL1 (metallothionein 1H like 1)
- MXD3 (MAX dimerization protein 3)
- NALF1 (NALCN channel auxiliary factor 1)
- NECAP2 (NECAP endocytosis associated 2)
- NOCT (nocturnin)
- NOL12 (nucleolar protein 12)
- NPM3 (nucleophosmin/nucleoplasmin 3)
- NSD1 (nuclear receptor binding SET domain protein 1)
- PARPBP (PARP1 binding protein)
- PCK1 (phosphoenolpyruvate carboxykinase 1)
- PDE6B (phosphodiesterase 6B)
- PDK4 (pyruvate dehydrogenase kinase 4)
- PDLIM2 (PDZ and LIM domain 2)
- PODXL2 (podocalyxin like 2)
- PRF1 (perforin 1)
- PRICKLE3 (prickle planar cell polarity protein 3)
- RHBG (Rh family B glycoprotein)
- RLN1 (relaxin 1)
- RNF19A (ring finger protein 19A, RBR E3 ubiquitin protein ligase)
- RNF2 (ring finger protein 2)
- RNF25 (ring finger protein 25)
- RPGRIP1L (RPGRIP1 like)
- RPL10L (ribosomal protein L10 like)
- SALL2 (spalt like transcription factor 2)
- SOX12 (SRY-box transcription factor 12)
- SPACA9 (sperm acrosome associated 9)
- STEAP1 (STEAP family member 1)
- SYNC (syncoilin, intermediate filament protein)
- TBX19 (T-box transcription factor 19)
- THBS3 (thrombospondin 3)
- TNS2 (tensin 2)
- UPK3B (uroplakin 3B)
- VAV1 (vav guanine nucleotide exchange factor 1)
- VEGFC (vascular endothelial growth factor C)
- WDR19 (WD repeat domain 19)
- WNT10B (Wnt family member 10B)
- XRCC3 (X-ray repair cross complementing 3)
- ZCWPW1 (zinc finger CW-type and PWWP domain containing 1)
- ZDHHC11 (zDHHC palmitoyltransferase 11)
- ZFAND3 (zinc finger AN1-type containing 3)
- ZNF665 (zinc finger protein 665)
- ZNF816 (zinc finger protein 816)
